Succinylsulfathiazole
Homo sapiens, Enrichr library LINCS L1000 Chem Pert Consensus Sigs

Set type: genes differentially expressed after treatment with a drug or compound
Resource: https://maayanlab.cloud/sigcom-lincs/#/Download

Up-regulated or higher (247):
A2M, ACAA1, ACO1, ACSL1, ACSL5, ACTG2, ACTN1, ADGRF5, ADGRL2, AGPAT5, AK1, ALDH18A1, ALDH3B2, ANKRD17, AOPEP, APMAP, APOL1, ATP1A1, AZGP1, B3GNT2, BCAR3, BHMT, BTG3, C3, CA12,
CA2, CANX, CAV1, CAV2, CCN2, CD164, CD200, CD74, CD9, CDH1, CEMIP, CEMIP2, CERK, CFI, CHD4, CHI3L1, CHST2, CLCA2, COL3A1, COLEC12, COPB2, CP, CPT1A, CSRP1, CTNND1,
CTSH, CTSZ, CXCL9, CYB5B, CYP1A2, DBN1, DFFA, DHCR7, DHRS3, DLAT, DLD, DSC3, DTX4, EIF1AY, EIF4G1, ELAVL1, ELOVL5, EML4, EMX2, EPCAM, ESR1, EXOSC4, EXPH5, FAM171A1, FASTKD5,
FGFR2, FGG, FHOD3, FLNB, FLRT3, FNDC3B, FOXO1, FTO, FXYD3, FZD6, GBP1, GCLM, GJA1, GLDC, GOT1, GOT2, GPHN, GRAMD1C, HAL, HBB, HMGA1, HNRNPA3, HP, HPGD, HSD17B6,
HSPG2, IDH2, INHBB, IRS1, ISG15, ISOC1, ITGA6, ITPRID2, IVNS1ABP, KANK1, KCNN4, KCNS3, KCTD14, KDM5D, KLF5, KRT23, KTN1, LAMA4, LAMP5, LASP1, LMAN1, LPAR6, LTBP1, LTF, MAN1A1,
MAPK14, MARCKSL1, MATR3, MCM10, MEN1, MPZL2, MSH6, MT1E, MT1F, MT1G, MT1H, MT1HL1, MT1X, MT2A, MTHFD1, MTUS1, MUC4, MYH10, MYO1B, NAV2, NF1, NFAT5, NFATC3, NKTR, NMD3,
NNT, NOS3, NPEPL1, NQO1, NR3C1, NR4A2, NREP, NRP1, PAPSS1, PAXBP1, PCNA, PDE4B, PDE8A, PDZD8, PEG3, PERP, PGD, PLCB1, PLCD1, PLK1, PNN, PPP2R5E, PRKX, PTBP3, PTCH1,
PTK7, PTP4A1, RAB40B, RALBP1, RCAN1, RGCC, RHOB, RNASET2, S100A7, S100A8, S100A9, S100B, SAA4, SCAMP1, SCD5, SCGB1D2, SCGB2A1, SCYL2, SEC14L1, SELENOP, SERPINA5, SERPINB9, SFRP1, SLC14A1, SLC16A1,
SLC22A1, SLC23A2, SLC35D1, SLC38A2, SLC7A1, SMARCA1, SNX7, SON, SORL1, SPP1, SPRY2, SRPK1, SRSF1, ST3GAL5, STEAP3, STOM, STOML2, SYBU, TACSTD2, TARDBP, TBC1D1, TGM2, TIMM9, TMEM123, TMEM14A,
TMEM45A, TNC, TP63, TPD52L1, TPM4, TRIM22, TSC22D1, TSPAN7, TSPYL4, TTC3, TYMS, UBAP2, UBL3, UCP2, UGT2B17, VAMP3, VCP, VSNL1, YBX3, YES1, YME1L1, ZNF281

Down-regulated or lower (243):
ABHD6 ABLIM1 ACOT9 ADAMTS5 ADD3 ADGRG2 ADM ADO AGA AHR AKAP7 AKAP8L AKR7A2 AMACR AMIGO2 ANPEP ANXA5 AP1S2 ARL4A ARL4C ASS1 ATP5MF ATP8B1 BASP1 BCAS3
BET1 BIN1 BPHL C1S CAMK1 CAMKK2 CAPN2 CARHSP1 CBX3 CCK CCN5 CCNG2 CD209 CD302 CD52 CD63 CDKN1C CGA CHAC1 CHIC2 CHN2 CLDN7 CLEC2B CLEC3B CLU
COG7 COL6A2 COMMD8 CORO1A CPVL CREBL2 CRIP1 CRYL1 CSF2RB CYP1B1 CYP26B1 DAB2 DACH1 DDIT4 DEGS1 DEPP1 DKK2 DNAJC12 DNAJC15 DNASE1L3 DPYSL2 E2F2 ECM1 ETNK1 EYA1
FCGRT FGFR3 FHL1 FIS1 FNTA FXYD6 GALNT11 GAS1 GATA3 GGH GGPS1 GNA11 GNAS GNG10 GNG11 GOLGA8H GOLM1 GOLT1B GTPBP8 HAUS2 HERPUD1 HMGCS1 HSPA1A HSPA6 HSPB8
IARS2 IFI16 IFI35 IFI6 IFNAR1 IGFBP2 IL1B IMPA1 IMPACT IRS2 ITM2A JCHAIN KCTD12 KLF4 KRCC1 KRT8 L1CAM LAMTOR3 LARP6 LDHB LGALS1 LGALS3 LGR5 LSM5 LST1
LY96 MAFB MAP7 MARCKS MB MBP MCTP1 MEOX2 MFAP4 MICAL2 MMD MXRA7 MYH11 NCF4 NDFIP1 NFKBIB NKX2-2 NOTCH2NLA NPTX1 NPY1R NRCAM NRIP1 NSL1 NUP85 OLFM4
OSBPL1A PALM PBX1 PCOLCE2 PDE1A PDE2A PF4 PGAM1 PGLS PHLDA2 PLAAT3 PPBP PPP2R3C PRKCB PTGDS PTGIS PTN PUDP RAB33A RAMP1 RAP1B RBM34 REEP1 REG1A REG1B
REG3A RNF167 RNH1 RRAGC RRP8 RTN1 SDCBP SEL1L3 SERPINB6 SERPINE2 SKAP2 SLA SLC25A6 SLC35F2 SLC67A1 SLC7A7 SMC1A SMIM7 SMURF2 SORBS3 SPINK1 SPINK2 SSR4 STC2 STXBP2
TAOK1 TAX1BP1 TAX1BP3 TEX30 TFF1 TFF3 TFPI2 TIMP2 TLE2 TMEM41B TMSB15A TNFAIP3 TPK1 TPSAB1 TPSB2 TRAF5 TRAPPC3 TRAPPC6A TRIM36 TRIM68 TSC22D3 TSPAN8 TUBA1A TUBB2A TUBB2B
TXNDC9 TXNIP UBB UCHL1 ULK2 UPP1 VIM VPS4B ZFAND6 ZIC1 ZNF160 ZNF264 ZNF423 ZNF586 ZNF652 ZNF721 ZNF91 ZRSR2
